Norepinephrine-1.75 mg/kg in Saline-Rat-Heart-1d
Rattus norvegicus, Enrichr library DrugMatrix

Set type: genes differentially expressed in rat or human cells and tissues after a compound
Resource: https://ntp.niehs.nih.gov/drugmatrix/

Up-regulated or higher (290):
Rad23b, Postn, Rbm8a, Rhoc, Hipk1, Per1, Cd63, Ywhah, Casq1, Timm23, Depp1, Enc1, Eif4ebp1, Fam107a, Cisd1, Fkbp5, Klf4, Crem, Rab5if, Ctbp1, Atosb, Anp32e, Eif2s1, Bag2, Pcolce,
RGD1563521, Ccl6, Rps8, Fth1, C1qa, Tcp1, Lgals3, Gadd45a, Snw1, Wdr12, Tnfrsf12a, Cblb, Rcl1, Lypla2, C19h1orf198, Kank1, Cpne8, Tmed10, Plat, Srm, Xdh, Ssr2, Uba2, Fndc3b, Tagln2,
Bzw1, Cxcl11, Ndufb11, Fads3, Tsc22d1, Vmp1, Klhl41, Ola1, Tpt1, Scn3b, Cfl1, Pdk4, Cox5a, Pgk1, Ppp2ca, Spsb1, Atp6ap2, Ldha, Rexo2, Tspan12, Pum3, Adam15, Eif2s2, Bzw2, Ivns1abp,
Serp1, Rpsa, Zfp36l1, Ppp1r3c, Hadh, Dlat, Rbm3, Mlip, Tgm2, Mypn, Stard7, Rps3a, Slc16a1, Rps20, Polr1b, Sec31a, Id1, Arf4, Iars1, Esam, P4hb, Rbpms, Tpd52l1, Ybx3, Atp5mc3,
Cxcl1, Psmd2, Fhl1, Atp5mc2, Pnpla2, Rrad, Eif4a1, Ppp1cb, Immt, Alas2, Eif5, Vim, Rab11a, Polr2f, Ugdh, Pdlim3, Sorbs2, Psma5, LOC120101643, Fgl2, Actn2, Col4a1, Cox15, Mgp, Diaph1,
Fkbp1a, Oas1k, Etnk1, Plod2, Tgfb2, Rps19, Tmed7, Pdlim1, Sdcbp, Cltc, Glul, Entrep1, Npm1, Hspa8, Babam2, C1qc, Obscn, Sh3bgr, Itgb1, Cs, Pkp2, Cycs, Acadl, Pmpca, Usp14,
Bfar, Sik1, Fbl, Rnps1, Cr1l, Acta1, Txndc15, Rraga, Hnrnpk, Lcn2, Sdhd, Jagn1, Ppfibp1, Fez2, Klhl7, Dynll1, Rps17, Apoo, Canx, Lypla1, Spcs3, Rexo4, Fos, Hspb7, Calm2,
Glod5, Pdlim5, Rab11fip5, Hadhb, Sult1a1, Pde2a, Ece1, Rpl10, Gpihbp1, Hspb6, Pgam1, Rheb, G3bp2, Vdac2, Ube2f, Cdkn1a, Stat3, Ppp4r1, Hmox1, Adamts9, Cpeb4, Ldhal1, Hnrnpa1, Tyrobp, Ucp2,
Zfp36, Mrps7, Junb, Emc3, Akr1a1, Tfam, Dab2ip, Dsp, S100a4, Rpl39, Myh9, Btg2, Tpm4, Tmem147, Srsf11, Rtn4, Anxa1, Tmem252, Sf3b2, Ccn2, Rps15, Tsc22d3, Tnc, Flna, Klc1,
Clu, Resf1, Rgs2, Abra, Bpnt1, Gfpt2, Snx5, Ndel1, Nifk, Rpl6, Dstn, RGD1561181, Bpgm, Osbpl9, Xirp1, Adamts1, Pfdn1, Cd14, Prelid1, Slc38a2, Sec11a, Tln1, Pofut2, Wsb2, Fam174a,
Penk, Tns1, Rack1, Tpm2, Baiap2, Chmp5, Lmcd1, Eef1e1, Gspt1, C1qbp, Arl6ip5, Rpl23, C1qb, Rps6, Ifngr1, Wapl, Ube2j2, Sorbs1, Nup93, Wars1, Pabir1, Cdk11bl1, Csrp3, Ciao2b, Dlc1,
Txn1, Slc25a3, Bcr, Tmed9, Uqcrh, Zfx, Ccl2, Get4, Pde4b, Lrrfip1, Palm2akap2, Mfap5, Cebpd, Rbbp7, Zfp36l2

Down-regulated or lower (310):
G0s2 Pecr Pyroxd2 Efnb3 Fabp4 Gnb1 Spop Tnni3k Mdh1 Fahd2a Map2k5 Slc2a4 Cyb5b LOC494529 Zfand6 Cidea Dram2 Mccc1 Acat1 Myl3 Ndufb10 Cav1 Myadm Slc35f5 Pmvk
Kgd4 Dcxr Ctdsp1 Perp Rnaset2 Ldaf1 Tspan3 Slc4a3 Brd2 Akt2 Adora3 Srsf5 Wbp2 Akr1b1 Ckm Bag3 Nudt3 St3gal6 C20h6orf136 Cmbl Coq10a Dusp8 Icam1 Churc1 Prkra
Asic3 Plxnd1 Nlgn2 Htra3 Uqcrc2 Cox7b Macrod1 Pcsk6 Mdh2 Pts Tbca Atp5f1d Hspe1 Pttg1ip Cyb5a Pgap6 Ypel3 Fam162a Mpc1 Gipc2 Samm50 LOC690109 Tm9sf2 Chst10 Tmem65
Igfbp5 Phospho1 Dusp2 Armc10 Ctnnal1 Gstp1 Acadm Cxxc5 Nap1l4 Copz1 Rtn2 Tmem204 Bsg Pkig Stmn1 Dhdds Mrpl42 Mef2a Ddit4l Phldb1 Morc3 Ndufb5 Gypc Sgcb Scn7a
Acsl1 Adprhl1 Pcmtd2 Pxmp4 Aoc3 Hhatl Arhgap21 Ndufa3 Sert1 Cdv3l1 Sparc Cd74 Cox7a2l Clpx Vegfa Ndufb8 Fech Arid2 Mrps35 Apoe Tmem126a Pdk2 Sln Lias Zfp330
Scp2 Snx3 Lage3 Coq7 Man1c1 Serf2 Mtx2 Trim35 Ptp4a3 Amfr Tpbg Spink8 Obscn Cops9 Txlnb Fhl2 Cox8b Mrps23 Bola1 Prph Anapc11 Khk Slc25a4 Pdk1 Lamtor1
Unc119 Cavin1 Cavin2 Hao2 Lynx1 Doc2g Mrps24 Nptxr Egln1 Mcrip2 Sptbn1 Tmpo Fmc1 Txnip Ehd4 LOC100910973 Ppp1r14c Etf1 Ccni Hikeshi Tpm1 Nid2 Mavs Tnni3 Rnase4
Atp1b1 Rtl8a Smtn Psmb3 Cox10 Hrc Mybpc3 Tmem222 Pitpnb Kmt2b Gpx3 Oxr1 Mims1 Dnajc15 Lmod2 Trim72 Gpc1 Rnf7 Rpl12 Cox17 Nrbp2 Uqcc2 Ube2b Mmp2 Lamp1
Herpud1 Ehd2 Micos10 Rpl32 Mfn2 Slco2b1 Apln Mrps16 Tnfsf12 Kcna2 Acot13 Bnip3l Rps11 Pcbp1 Mrps5 Maf1 Ndufb7 Prdx2 Atp5mc1 Pck1 Rxrg Larp4b Mrpl15 Selenop Pln
Dhrs7c Nrep Swi5 Acyp1 Mpst Ybx1 Acaa2 Tcp11l2 Tcea3 Tmem82 Acads Vkorc1 Adamtsl4 Hmga2 Mrpl45 Rhoa Smad5 Rmnd5a Ndufs2 Card19 Bola3 Naxe Tmem38a Itga7 Rab3a
Ugp2 Sdhb Atp5f1a Itgb1bp2 Cryab Etfb Araf Popdc2 Rangrf Fam89b Ndufv2 Slc12a7 Tacr1 Dpp7 Pdp1 Selenbp1 Fuom Mrpl4 S100a16 Cxcl12 Tmem134 Mmp15 Atp5po Banf1 Sirt5
Ankrd10 Habp4 Pklr Nnt Oxa1l Btbd1 Nop58 Csde1 Ibsp Lix1l Timm21 Ppp1r18 Ndufa10l1 Pde4dip Crat Bckdhb Polr2i Ldhb Mrpl18 Coa5 Agl Hand1 Ccdc141 Cox6a2 Dmac1
Afg3l2 Mrpl11 Snx33 Ltbp4 Calm3 Tmod1 Cd1d1 Plpp7 Vrk3 Nop53
